moracizine-7297
Homo sapiens, Enrichr library Old CMAP

Set type: genes differentially expressed after treatment with a drug or compound
Resource: http://www.broadinstitute.org/cmap/

Up-regulated or higher (100):
STAC GSK3A EYA3 SLCO3A1 GM2A NR4A2 KDM8 PRF1 FAT4 DUSP1 HSD17B1 PITX1 MTAP LSM4 LINC00260 RNF39 HLF SETD6 LIMK2 SNX13 SNAPC5 DNAJB5 RAC3 ABHD2 CACNG4
SPAM1 GGA2 HNRNPA3P1 SLC22A14 RTEL1 FGF5 LAT2 CRHR2 MLH3 STS SUN1 SIKE1 ITGB5 SPP1 PRDM2 KCTD17 TMCC1 CD52 MEAK7 EFCAB11 LOC91316 PCM1 MST1 ABCB9 OCA2
CUL7 SPACA9 XRCC4 ITGB7 LIMCH1 TACC1 ANGPTL4 PMFBP1 STK24 SMPD1 ABHD17B SPOCK2 LRP1 RELB NFIB COL3A1 LOC100288640 ERAP2 EML3 C22orf46P POLR1F DDX11 TEDC2 BTG2 EXOC7
CLCN2 RBBP9 SCAND2P STMN3 TMEM63A EIF3M NAA80 MTRF1L KCTD13 ARMC9 ARID3A FLJ11292 FRY CA9 KPNA5 PTPN21 TSKS SS18 DIPK1A MGAT2 CASP5 TBC1D22A NABP1 G3BP2 TBC1D22B

Down-regulated or lower (100):
- PNRC1 (proline rich nuclear receptor coactivator 1)
- ELOVL4 (ELOVL fatty acid elongase 4)
- OPLAH (5-oxoprolinase, ATP-hydrolysing)
- CTSD (cathepsin D)
- ZNF165 (zinc finger protein 165)
- DDX31 (DEAD-box helicase 31)
- MTNAP1 (mitochondrial nucleoid associated protein 1)
- SLC43A1 (solute carrier family 43 member 1)
- HMOX1 (heme oxygenase 1)
- FGD6 (FYVE, RhoGEF and PH domain containing 6)
- FBXL15 (F-box and leucine rich repeat protein 15)
- ZNF770 (zinc finger protein 770)
- LYPD1 (LY6/PLAUR domain containing 1)
- SLC12A8 (solute carrier family 12 member 8)
- PPT2 (palmitoyl-protein thioesterase 2)
- MFSD12 (major facilitator superfamily domain containing 12)
- FRAT1 (FRAT regulator of Wnt signaling pathway 1)
- PAN2 (poly(A) specific ribonuclease subunit PAN2)
- TMUB2 (transmembrane and ubiquitin like domain containing 2)
- TGFB3 (transforming growth factor beta 3)
- USP27X (ubiquitin specific peptidase 27 X-linked)
- CLUHP3 (CLUH pseudogene 3)
- PLCD1 (phospholipase C delta 1)
- KIAA1549L (KIAA1549 like)
- KYAT1 (kynurenine aminotransferase 1)
- MYL5 (myosin light chain 5)
- ERMAP (erythroblast membrane associated protein (Scianna blood group))
- BCL2A1 (BCL2 related protein A1)
- EFNA1 (ephrin A1)
- CLASRP (CLK4 associating serine/arginine rich protein)
- PHC1 (polyhomeotic homolog 1)
- KLF11 (KLF transcription factor 11)
- HSD3B2 (hydroxy-delta-5-steroid dehydrogenase, 3 beta- and steroid delta-isomerase 2)
- TDRD3 (tudor domain containing 3)
- PLA2G7 (phospholipase A2 group VII)
- ZNF84 (zinc finger protein 84)
- HIRA (histone cell cycle regulator)
- GCNT2 (glucosaminyl (N-acetyl) transferase 2 (I blood group))
- FAM131A (family with sequence similarity 131 member A)
- CNKSR1 (connector enhancer of kinase suppressor of Ras 1)
- FAM131B (family with sequence similarity 131 member B)
- STAR (steroidogenic acute regulatory protein)
- AKR1B1 (aldo-keto reductase family 1 member B)
- SH3GLB2 (SH3 domain containing GRB2 like, endophilin B2)
- FGF13 (fibroblast growth factor 13)
- DHX8 (DEAH-box helicase 8)
- RNF41 (ring finger protein 41)
- GFPT2 (glutamine--fructose-6-phosphate transaminase 2)
- MAPK12 (mitogen-activated protein kinase 12)
- SMARCD3 (SWI/SNF related BAF chromatin remodeling complex subunit D3)
- IL18 (interleukin 18)
- FKBP1B (FKBP prolyl isomerase 1B)
- KDM5C (lysine demethylase 5C)
- AEN (apoptosis enhancing nuclease)
- RCBTB2 (RCC1 and BTB domain containing protein 2)
- SLC25A10 (solute carrier family 25 member 10)
- CCNJL (cyclin J like)
- ZBTB39 (zinc finger and BTB domain containing 39)
- FBXL4 (F-box and leucine rich repeat protein 4)
- CHCHD7 (coiled-coil-helix-coiled-coil-helix domain containing 7)
- VEZT (vezatin, adherens junctions transmembrane protein)
- CST6 (cystatin E/M)
- SDF2 (stromal cell derived factor 2)
- KISS1 (KiSS-1 metastasis suppressor)
- DYNC1I1 (dynein cytoplasmic 1 intermediate chain 1)
- RAB8B (RAB8B, member RAS oncogene family)
- ZCCHC10 (zinc finger CCHC-type containing 10)
- TUBGCP5 (tubulin gamma complex component 5)
- SLC22A4 (solute carrier family 22 member 4)
- METTL16 (methyltransferase 16, RNA N6-adenosine)
- CYP17A1 (cytochrome P450 family 17 subfamily A member 1)
- SETBP1 (SET binding protein 1)
- USP8 (ubiquitin specific peptidase 8)
- HCFC2 (host cell factor C2)
- RIN1 (Ras and Rab interactor 1)
- ZNF668 (zinc finger protein 668)
- PC (pyruvate carboxylase)
- GUF1 (GTP binding elongation factor GUF1)
- CHAC1 (ChaC glutathione specific gamma-glutamylcyclotransferase 1)
- TUBA3C (tubulin alpha 3c)
- ANXA10 (annexin A10)
- EIF5A2 (eukaryotic translation initiation factor 5A2)
- HLX (H2.0 like homeobox)
- KIAA0319L (KIAA0319 like)
- PIM2 (Pim-2 proto-oncogene, serine/threonine kinase)
- NPR3 (natriuretic peptide receptor 3)
- ZNF350 (zinc finger protein 350)
- S100A9 (S100 calcium binding protein A9)
- HSPB8 (heat shock protein family B (small) member 8)
- CINP (cyclin dependent kinase 2 interacting protein)
- PPP2R3B (protein phosphatase 2 regulatory subunit B''beta)
- KIFC1 (kinesin family member C1)
- FPGS (folylpolyglutamate synthase)
- KRT6A (keratin 6A)
- PPP4R3B (protein phosphatase 4 regulatory subunit 3B)
- EYA4 (EYA transcriptional coactivator and phosphatase 4)
- KPTN (kaptin, actin binding protein)
- IFI6 (interferon alpha inducible protein 6)
- DLK1 (delta like non-canonical Notch ligand 1)
- CORO2A (coronin 2A)
